Dofetilide
Homo sapiens, Enrichr library LINCS L1000 Chem Pert Consensus Sigs

Set type: genes differentially expressed after treatment with a drug or compound
Resource: https://maayanlab.cloud/sigcom-lincs/#/Download

Up-regulated or higher (250):
ABAT, ACAA1, ACTB, ACTN4, ADAMTS5, ADGRE5, ADM, ALDH3A2, ALOX5AP, ANGPT1, ANGPTL4, APLP2, APOBEC3C, ASCL1, ATP6V0E2, AURKB, BACE2, BCL2A1, BCR, BEX1, BEX3, C1R, C1S, CADM1, CAMK2N1,
CASP2, CCL2, CCN3, CCN5, CDC37, CDC42EP3, CDC42EP4, CDC6, CDIPT, CDT1, CEACAM1, CEACAM5, CEACAM6, CFD, CHEK1, CHGB, CHMP6, CKB, CLTB, COMT, COPS7A, CORO1A, COXFA4L2, CRKL, CRYAB,
CSGALNACT1, CST6, CYB5B, CYB5R2, CYP1B1, DAPK1, DCN, DDX1, DEFB1, DENND5A, DEPP1, DHCR7, DHRS3, DLD, DMXL2, DNAJA3, DNAJC12, DNAJC15, DPYSL3, DRAM1, DTL, DYNC1H1, EDN3, EIF5A, ELAVL1,
ENO2, EPCAM, EPHX1, EPS8, ERAP1, EXOSC4, EZR, FABP4, FANCL, FAXDC2, FBLN1, FHOD3, FMR1, FOXO1, FUS, FXYD3, GADD45B, GBE1, GLS, GPAA1, GPNMB, GPRC5A, GRIA2, GSE1, HLA-DQA1,
HOOK2, HOXB6, HOXB7, HOXC10, HSD17B11, IFIH1, IGFBP3, IGFBP5, IL17RB, IL32, IPO13, ISLR, KCNK3, KCNK5, KDELR1, KLF5, KLHDC8A, KRT23, KRT7, LAMA4, LAPTM4B, LGALS1, LMO3, LMOD1, LPCAT1,
LRPPRC, MAGEA11, MAOB, MAPK1, MARCKSL1, MBOAT7, MCM2, MCM6, MCOLN1, MGP, MLXIP, MMP7, MNAT1, MPPED2, MSH6, MYBL2, NCALD, NDRG1, NEDD9, NF1, NFASC, NFATC3, NME4, NPEPPS, NPIPB3,
NRCAM, NT5DC2, NTRK2, NUSAP1, PAFAH1B1, PAM, PAPOLA, PAPSS2, PCOLCE2, PCP4, PCSK1, PDAP1, PDZRN4, PER2, PERP, PFN1, PGAM1, PIGZ, PIN1, PLCB1, PLEKHJ1, PLN, PLOD2, PNMA2, POLR2J,
POLR2J2, PPARG, PPP1R13B, PRAME, PRELP, PRKAR2B, PRKDC, PRMT1, PRPF31, PRR4, PSMC3, PTK2, PUF60, QPCT, QTRT1, RAB25, RAD54B, RASA4, REV3L, RFC3, RGS13, RND3, RPL10, RREB1, S100A8,
S100P, SCARB1, SCGB2A1, SCNN1A, SDC2, SELENOP, SEMA3C, SERPINE2, SERPINF1, SERPING1, SFRP4, SLC15A2, SLC25A1, SLC5A6, SLC6A8, SOBP, SORBS1, SORL1, SPARCL1, SPRED2, SSBP2, ST3GAL4, STAG1, STATH, SYT1,
TACC1, TAGLN, TARBP1, TCERG1, TCTA, TFF3, TGFA, THBS4, TIMM22, TIMP3, TMCC1, TMEM106C, TNFAIP2, TPD52L1, TRAPPC6A, TRIP6, TSPAN4, TUBB2B, TXNDC9, UBE2L3, VGLL4, WDR76, ZFP36L1, ZIC1, ZNF518A

Down-regulated or lower (249):
BMI1 DEPTOR AGA TMEM38B GTF3A ANGPT2 SGK1 GCH1 NUDT11 HGF STK10 ZFPM2 SCG5 SELPLG CDK19 PHYH PTPRD PRPF4 UCK2 CD200 E2F2 MET ADGRL4 TEK SCD5
PODXL ICAM2 ABCC4 HOXD1 MAFB PRRG1 CD48 GMFG CGRRF1 CPVL EFHD1 CYCS MORC4 DNAJB2 SMC1A MAGEA3 LDLRAD4 AGTPBP1 PEG10 TJP2 PLXDC1 OLFML2A SERPINA1 ARHGAP15 HTRA1
C1QBP ELOVL6 OPN3 BAMBI GPX1 PPP3CA PLK2 LRRC32 MAPK13 GNAS AKR1B10 PSD3 FCGBP CNOT4 SAR1B PLAAT3 TM4SF4 IL11 ARHGEF3 TPK1 RPP38 ADAM28 MZB1 DUSP7 TENT5C
COMMD8 UTP3 MFAP3L TNIK ODC1 MT1E DNASE1L3 SRPX HEBP1 TBC1D9 MICAL1 FTSJ1 CD69 LPXN CFB FBP1 AKT3 EFNB2 CD53 TOB1 PTPRK G3BP2 NECTIN3 ERG ZBTB18
RGS1 PLAT TSPAN7 ALDOB CNIH1 PCK2 TRAM2 ADGRF5 RRP1B MYO1B ATP2B1 FOSB CD38 SCARB2 EDNRA TMSB15A TBC1D31 CD93 CREM GUCY1A1 THBD MMP1 UGT2B28 IL1RN SLC25A13
REG1A IKBKE ANKMY2 SLC4A4 ALDH2 DUSP2 SNAI2 CDH6 JAG1 TDO2 PSMD10 CLGN ZNF331 JUN VNN1 DCK XBP1 KYNU RGS5 ARHGAP29 NES FOS GALNT3 F2RL1 LXN
HLA-DPA1 HLA-DRA CCNA1 NEK3 P4HTM KCNJ8 FAM216A GPR37 CNDP2 CDH1 ECI2 ETS2 SELL NAV3 LY86 ADGRG6 RRP12 AREG F3 FAM131A PTN MAGED2 IL7R GATA6 GNL3
UGT2B15 FOXA1 SPATS2L ABHD6 GNAI1 TKTL1 TM4SF1 KLHL24 BASP1 YRDC FGFR3 CTH ZFP36 COMMD3 CHMP5 MT1F AQP3 FRZB PIK3C2B ATP7A ADAMTS1 RGCC ARF4 HLA-DMB NAT1
ADAMDEC1 TARP RPS6KA3 MYRF ZNF586 ROR1 RAB31 CXCL2 LIPG SLC7A7 GALNT7 SLC1A1 DGKD NLRP2 SHB ENPP1 KLRB1 GNA15 ATF3 ARL4A ATP6V1G1 JCHAIN TSPAN8 DIAPH2 HLA-DPB1
PNP ANXA10 NDUFB5 CXCL8 SPINK1 EVI2A CCRL2 PI3 KLF9 EDN1 ELK3 CSNK1A1 GPR183 CDKN1A NSG1 GLA ENC1 MGST2 HLA-DRB1 CXCL10 SLPI ADA2 PF4 PWP1
